CPC008 MCF7 24H-BRD-K53780220-10.0
Homo sapiens, Enrichr library LINCS L1000 Chem Pert

Set type: genes differentially expressed after treatment with a drug or compound
Resource: https://clue.io/

Up-regulated or higher (139):
- IFNW1 (interferon omega 1)
- MAPRE3 (microtubule associated protein RP/EB family member 3)
- IL12A (interleukin 12A)
- HTR3A (5-hydroxytryptamine receptor 3A)
- KDM4A (lysine demethylase 4A)
- SNHG20 (small nucleolar RNA host gene 20)
- PPP2R5D (protein phosphatase 2 regulatory subunit B'delta)
- ATP5F1D (ATP synthase F1 subunit delta)
- CARMIL1 (capping protein regulator and myosin 1 linker 1)
- TALDO1 (transaldolase 1)
- PPIA (peptidylprolyl isomerase A)
- CNPPD1 (cyclin Pas1/PHO80 domain containing 1)
- MPP3 (MAGUK p55 scaffold protein 3)
- CYP51A1 (cytochrome P450 family 51 subfamily A member 1)
- CALU (calumenin)
- VPS26C (VPS26 endosomal protein sorting factor C)
- PRDM5 (PR/SET domain 5)
- ZWILCH (zwilch kinetochore protein)
- CCND2 (cyclin D2)
- PAH (phenylalanine hydroxylase)
- OPRPN (opiorphin prepropeptide)
- INPP5D (inositol polyphosphate-5-phosphatase D)
- ULK2 (unc-51 like autophagy activating kinase 2)
- KRT5 (keratin 5)
- NPR2 (natriuretic peptide receptor 2)
- APBB2 (amyloid beta precursor protein binding family B member 2)
- COPZ1 (coat protein complex I subunit zeta 1)
- CCL17 (C-C motif chemokine ligand 17)
- AASS (aminoadipate-semialdehyde synthase)
- IDH3A (isocitrate dehydrogenase (NAD(+)) 3 catalytic subunit alpha)
- TRIM44 (TRIM family member 44)
- KLK13 (kallikrein related peptidase 13)
- P2RY2 (purinergic receptor P2Y2)
- PIGF (phosphatidylinositol glycan anchor biosynthesis class F)
- UBQLN2 (ubiquilin 2)
- CPD (carboxypeptidase D)
- NOX1 (NADPH oxidase 1)
- JMJD7 (jumonji domain containing 7)
- CAPN10 (calpain 10)
- ID4 (inhibitor of DNA binding 4)
- DIMT1 (DIM1 rRNA methyltransferase and ribosome maturation factor)
- TM4SF1 (transmembrane 4 L six family member 1)
- NRXN2 (neurexin 2)
- CACNA1I (calcium voltage-gated channel subunit alpha1 I)
- KCNJ3 (potassium inwardly rectifying channel subfamily J member 3)
- MVB12B (multivesicular body subunit 12B)
- HNRNPA3 (heterogeneous nuclear ribonucleoprotein A3)
- CDYL (chromodomain Y like)
- PTMA (prothymosin alpha)
- NTRK2 (neurotrophic receptor tyrosine kinase 2)
- ARHGAP22 (Rho GTPase activating protein 22)
- DTX2 (deltex E3 ubiquitin ligase 2)
- GRB7 (growth factor receptor bound protein 7)
- NRP1 (neuropilin 1)
- TANC2 (tetratricopeptide repeat, ankyrin repeat and coiled-coil containing 2)
- PPP6R1 (protein phosphatase 6 regulatory subunit 1)
- TDRD3 (tudor domain containing 3)
- TBC1D1 (TBC1 domain family member 1)
- CYP1A2 (cytochrome P450 family 1 subfamily A member 2)
- LAMP2 (lysosome associated membrane protein 2)
- TCF12 (transcription factor 12)
- PRKCI (protein kinase C iota)
- IGFALS (insulin like growth factor binding protein acid labile subunit)
- NPR3 (natriuretic peptide receptor 3)
- ITIH4 (inter-alpha-trypsin inhibitor heavy chain 4)
- LEPR (leptin receptor)
- LOC100507619
- DTNA (dystrobrevin alpha)
- ITIH3 (inter-alpha-trypsin inhibitor heavy chain 3)
- TCP10L (t-complex 10 like)
- ZNF148 (zinc finger protein 148)
- NPAS1 (neuronal PAS domain protein 1)
- RETSAT (retinol saturase)
- PPFIBP2 (PPFIB scaffold protein 2)
- ZNF407 (zinc finger protein 407)
- NPHS1 (NPHS1 adhesion molecule, nephrin)
- ASAP2 (ArfGAP with SH3 domain, ankyrin repeat and PH domain 2)
- PLCE1 (phospholipase C epsilon 1)
- ZFAND5 (zinc finger AN1-type containing 5)
- IMPG1 (interphotoreceptor matrix proteoglycan 1)
- KIF22 (kinesin family member 22)
- ATOSB (atos homolog B)
- CHMP4A (charged multivesicular body protein 4A)
- HBB (hemoglobin subunit beta)
- SYNRG (synergin gamma)
- NEU2 (neuraminidase 2)
- ITPK1 (inositol-tetrakisphosphate 1-kinase)
- NYX (nyctalopin)
- KCNQ2 (potassium voltage-gated channel subfamily Q member 2)
- LOX (lysyl oxidase)
- NPAS2 (neuronal PAS domain protein 2)
- FAM234B (family with sequence similarity 234 member B)
- AGER (advanced glycosylation end-product specific receptor)
- NOP14-AS1 (NOP14 antisense RNA 1)
- TBX10 (T-box transcription factor 10)
- TM9SF1 (transmembrane 9 superfamily member 1)
- NEUROD6 (neuronal differentiation 6)
- ITGBL1 (integrin subunit beta like 1)
- ADCK2 (aarF domain containing kinase 2)
- LILRB3 (leukocyte immunoglobulin like receptor B3)
- CEP72 (centrosomal protein 72)
- SHTN1 (shootin 1)
- OCEL1 (occludin/ELL domain containing 1)
- H2AX (H2A.X variant histone)
- ID3 (inhibitor of DNA binding 3)
- ZBTB24 (zinc finger and BTB domain containing 24)
- DHX38 (DEAH-box helicase 38)
- NRXN3 (neurexin 3)
- XBP1 (X-box binding protein 1)
- ITCH (itchy E3 ubiquitin protein ligase)
- P2RY14 (purinergic receptor P2Y14)
- PMEPA1 (prostate transmembrane protein, androgen induced 1)
- PBX1 (PBX homeobox 1)
- CAD (carbamoyl-phosphate synthetase 2, aspartate transcarbamylase, and dihydroorotase)
- ANAPC5 (anaphase promoting complex subunit 5)
- FTSJ1 (FtsJ RNA 2'-O-methyltransferase 1)
- PNLIPRP2 (pancreatic lipase related protein 2 (gene/pseudogene))
- TAF6 (TATA-box binding protein associated factor 6)
- SEC63 (SEC63 protein translocation regulator)
- ATP8B2 (ATPase phospholipid transporting 8B2)
- ITGA2B (integrin subunit alpha 2b)
- CBLB (Cbl proto-oncogene B)
- HACL2 (2-hydroxyacyl-CoA lyase 2)
- WFDC8 (WAP four-disulfide core domain 8)
- HAVCR1 (hepatitis A virus cellular receptor 1)
- LGR4 (leucine rich repeat containing G protein-coupled receptor 4)
- NOX4 (NADPH oxidase 4)
- BBIP1 (BBSome interacting protein 1)
- LIG3 (DNA ligase 3)
- KCNJ12 (potassium inwardly rectifying channel subfamily J member 12)
- KLHL20 (kelch like family member 20)
- SRCAP (Snf2 related CREBBP activator protein)
- ARHGAP19 (Rho GTPase activating protein 19)
- COX7C (cytochrome c oxidase subunit 7C)
- IL22RA1 (interleukin 22 receptor subunit alpha 1)
- PTPRC (protein tyrosine phosphatase receptor type C)
- PRPF18 (pre-mRNA processing factor 18)
- KRT19P2 (keratin 19 pseudogene 2)
- ACBD3 (acyl-CoA binding domain containing 3)

Down-regulated or lower (153):
AASDHPPT, ABCA8, ACRV1, ADAMTS9, ADGRG3, ALDOC, AMT, AMZ2, ANXA11, ANXA5, APBB2, APOC4, ARAP2, ARG2, ARHGAP25, ARHGAP28, ARL4C, ASB1, ASGR2, ASIC3, ASMT, ASPN, ATP6V0C, ATP6V1D, ATP9A,
ATXN7L1, BABAM2, BAD, BLNK, BLOC1S1, BLVRA, BMAL1, BRCA2, BSPRY, BTC, BTF3P11, C2CD2, C6orf62, CA12, CACNB1, CALCRL, CALM1, CALML5, CASP10, CASP3, CCDC33, CCDC40, CD3G, CD4, CD7,
CD86, CDC14B, CDK14, CENPC, CENPM, CEP112, CEP83, CGGBP1, CHD3, CHIC2, CHMP6, CMPK1, CNOT4, CNTLN, COASY, COG7, CPNE3, CRB1, CROCC, CTNND1, DAXX, DCBLD2, DCP1A, DDX19A, DEGS1,
DHRS2, DIAPH1, DNAJA3, DNAJB4, DPYD, DSP, DVL2, DVL3, EDNRB, EEF1D, EGFR, ELK4, EML3, EPX, ERAP1, ESRRA, ESS2, EXOC7, FAM120A, FAM163A, FASTKD2, FBRS, FBXO11, FGF20, FGFR2,
FKBP4, FOXA2, GAR1, GBE1, GFI1B, GOSR1, GPR161, GPRC5B, HADHB, HESX1, HFE, HIKESHI, HLA-DRA, HMG20B, HROB, HTR3B, IFNA2, JADE2, JMJD6, KAT6A, LINC01558, METRN, MNAT1, NUP93, OPLAH,
PARP1, PIN1, PLXND1, POLD4, POP4, PSMD2, PSME2, QTMAN, RAB27A, RBM15B, RETREG2, SATB1, SGCB, SKIC2, SLC25A14, STAT5B, TASOR2, TBP, TCEA2, TIMP2, TMCO1, TMEM230, TMEM97, TRAPPC6A, UBE2L6,
USP14, UTP25, ZNF862
